Organism: Homo sapiens
Source: ChEA3 benchmark signatures
Content: genes that go up after a single transcription factor is knocked out, knocked down or overexpressed (GEO study)

Genes (293):
NID2, KDM4D, NUPR1, TLE1, SPATA7, PIGV, RIN2, RPS6KA2, PLA2G3, SASH1, SMR3B, INPP4B, PEG10, BGN, TGFBI, ADGRL2, ENOX1, SLC30A1, KAT6B, MYLK, AFDN-DT, TRAF3IP2, SREBF1, FAM114A1, LRP10,
KIFAP3, CXCL14, TGFBR3, PPP1R9A, RHOBTB1, GNAI1, UBE2H, MPDZ, HOXB2, STK17B, RFX3, ITPR1, TENM3, TGFB1I1, ERMP1, CXCL12, FBN1, H1-0, VCAM1, PLD1, CRABP2, ITGA6, NBEA, NREP, SPATA6,
PITX2, DIAPH3, HEBP2, GPM6B, CCNG2, PALLD, ZIC1, DDX60, KANSL1L, SPARCL1, RPS6KA5, TSPAN5, PDLIM1, GAS2, TCF7L1, STC1, SYT11, TSC22D1, FAR2, SEMA3A, GUCY1A2, SAT1, PSD3, GDF15, KLHL24,
PHF21A, MANBA, ADM, HOXB13, TSPAN31, EMP1, ZNF423, NBR1, HEY1, ZCCHC24, ZKSCAN7, PLAU, FLRT1, CYP1B1, LARP6, TMEM187, MME, RBMS3, DAAM1, EYA1, DAB2, SPATA20, HMGCS1, PCTP, SELENBP1,
CLU, CDH10, ZBTB38, COL5A2, VLDLR, PIR, DAAM2, AHNAK2, IDH1, ZNF804A, ZFHX4, SMARCAL1, ORAI3, CSRP2, CHAC1, SLC17A5, ADORA2A, CALD1, CNTRL, RAB8B, GSTT1, HMOX1, H2BC21, MT2A, PTGS2,
RGS16, PIP4K2A, TPK1, HS1BP3, ANKRA2, ENC1, DKK1, UNC5C, QPRT, PDGFRB, PLAC1, IQGAP2, TRO, CREB3L1, MEIS2, NEFL, RUNX1T1, PLK2, INHBE, MYO18A, DLX2, SULT1E1, JUP, MSRB2, BEND5,
PPFIBP1, SLAMF1, ANKRD13C-DT, EHD3, PHLDA1, IFIT1, PLA2G4A, SLC2A14, MAP3K7CL, ANO10, PPP1R26, ARMCX1, DCLK1, PPP1R3C, GSE1, FOXC1, CLEC2B, ATP2B4, CLIP3, MARCKS, TIMP4, NYNRIN, TCF7L2, SOBP, GEM,
COL1A2, OLFML2A, FDFT1, CHST2, PRPH, MT1H, ARSJ, TCP11L1, IGFBP5, SH3BP5, RGS20, DZIP3, IFT70A, PI15, NIT1, MYLIP, HMGCL, MOSPD2, NR3C1, INSIG1, PNRC1, TMEM14A, GPNMB, FERMT2, IL10RB,
SUPT3H, CCDC15, FAM110B, HDAC5, WBP1L, CDC42EP3, FOXO1, GALT, MICAL1, ANGPT1, TRIB3, ARID5B, ATP2B1, ARHGAP29, TDO2, IL11RA, FRMD4A, THSD7A, MEF2C, SYK, PDGFRA, TYRP1, DNAJC15, SORL1, SOSTDC1,
TMEM158, TMT1A, NKX3-2, NES, ITGA4, PAX6, CUL7, TMEM100, DENND1A, OPTN, LPIN2, ABHD4, DNAH7, TM7SF2, DPYD, SMAD3, LRRC17, TTLL1, SOX9, NEFM, TLE2, ADD3, ZC2HC1A, CRYBG1, TLE4,
BMP5, FILIP1L, LYRM9, RFTN1, COL6A3, NEDD9, RAB33A, DDIT4, MT1HL1, SLC2A3, NDNF, ARHGAP44, BBOF1, FAP, TMEM45A, TFAP2B, KDM5B, PLAT, COL3A1, ASNS, LOX, SCD, SSBP2, MBD5, LGR4,
APH1B, P4HA2, IFI44L, NUDT6, SNAI2, DDIT3, MT1X, SRBD1, PTX3, SPRY1, EPS8, MFAP4, MXD4, KCNMB4, ANXA4, PCK2, MCTP1, CTH

Experiment: FLI1 KD HUMAN GSE27524 CREEDSID GENE 1595 UP
